Gene list: CACNA1D knockdown 96h MCF7
Species: Homo sapiens
Database: Enrichr library L1000 Kinase and GPCR Perturbations
Set type: genes differentially expressed after knockdown, knockout, mutation or overexpression of the named gene
Resource: https://clue.io/

Up-regulated or higher (300):
MRPS12, CHMP5, MACF1, HACD2, GLRX, ZNF273, FBXW10B, GJA8, CD244, CTRC, SPTAN1, KIR3DS1, ADRA1A, WIZ, PDCD11, DIDO1, G6PC2, NAA35, ZNF274, CRHR1, ERCC8, TIMP3, GSC2, AFF2, GJA5,
MST1L, MYH3, COX10, ZNF419, CFAP45, MTR, HECW1, CCDC9, SIGLEC5, ZNF224, C1orf54, KRT37, SLC4A10, ZC2HC1A, CELF2, NCLN, TMEM268, CLPS, SPP2, SNX2, RER1, DLL3, PDYN, SLC4A5, ADAM18,
NOL8, SCARB1, MBP, RPAP2, MAPK8IP1, GPR12, MEF2D, ZNF507, NR5A1, ZFP36, PDE6H, MGC2752, CDK7, CHAT, MED18, CDC37, NEMF, SLAMF1, GPR63, LAS1L, POU4F3, EXTL1, KSR1, PRMT7, ELP3,
TAS2R4, PDHX, PSG11, FAABTP, WFDC8, CLCA3P, IFNA16, RSAD2, PDHA1, HSPB7, KCNE2, MVP, CRBN, INE1, PTRH2, CCDC51, IFNA4, ORC5, NCBP1, SETD4, TRIM25, MAFK, LOC257152, BDKRB1, CDK2,
SSX3, ZNF154, TPD52L2, CSTF1, PCDH11Y, ERAP2, SLC30A4, FSTL4, IL18BP, CINP, GEMIN2, ZNF208, DPEP2, NAA50, EXOSC7, ZNF286A, OR2B6, COX7C, SFI1, H2AC13, MAK, RPL21, NUBPL, ARHGEF9, EYA4,
HS2ST1, PRDM1, LTC4S, GIP, GDPD2, TBX5, NAP1L1, YTHDF3, MKNK1, TRPC7, PIK3C2A, URI1, FSCN3, GATB, ZNF331, COQ7, L3MBTL1, BTN2A3P, EIF5, KLF8, TTPAL, PHF7, CLN8, TMEM134, MPI,
CBX6, BRD7P3, TSSC4, IFIT1, RAB9BP1, KRT33B, ARHGEF6, ERC1, GLT8D2, THTPA, B3GALT1, ZNF696, DMWD, RPGR, CXXC1, AKAP8L, IL1B, A4GNT, KCNQ1, CDC50A, CLEC1A, AHCTF1, FASTKD2, KCNK5, HERC2P3,
CFAP74, TNR, FOXE3, GABPA, EGOT, DNAH9, PCDHGA1, CYC1, GAS8-AS1, RGS6, SCN9A, MYEF2, CTRB2, DHX38, RAF1, RHOBTB2, NCF4, TTI1, UBFD1, F2RL2, MKS1, HRH4, RPE65, ZNF589, VPS53,
NUP62CL, KIAA0753, MRPL24, PCDHGA8, LARP7, ZNF79, HYMAI, RETN, NUDT7, CD226, ATP4B, RNF125, KRT19P2, ANGEL2, IFT122, PTGES2, PSMD4, LARS2, KRT7, KDM8, HEMK1, NAP1L4, MGAT5, OSGEP, AKAP1,
ZCWPW1, CCL24, SETDB1, DAPK3, KCNJ5, PCDHGB5, ST8SIA5, AAK1, MOCS3, ZBBX, CHODL, CCDC30, SCO2, BAIAP3, WDR12, CD80, RPS3A, ASMT, CFAP43, PRAMEF11, CHRNE, QTGAL, RPS19, PNPLA3, RYR2,
RNASE1, EXOSC2, TUBA3D, MAP3K8, CARD9, CADM3, MBD1, CLOCK, PKD2L1, RFPL3, MICOS10P1, DMC1, IFNA7, MAPK1, ZNF692, TCF3, EIF2S3, ADARB2, DCSTAMP, TNN, SLC16A7, NUDT13, MPST, LCOR, ENO1,
TFPT, TSC2, MORC2, TSPAN2, HAND1, POGLUT2, SNRPN, AQP4, ZSCAN32, MED22, CIZ1, MED15, CCL13, AMELX, CRYZ, LOC100287387, INS, LRRC19, AKIP1, RPS14, RASGRP2, FKBPL, EEF1AKMT2, RASL10A, EDA

Down-regulated or lower (300):
PPP4R3A, GNB1, CYP2B6, ARHGEF12, TMEM127, TMPRSS3, SAR1B, GTF3C2, DHRS12, ANXA2, WAS, TEDC2, DKK4, PBOV1, SEC14L4, NPHP4, GNAS, SLC37A4, IL1A, KIF11, USH2A, PDXDC1, TRPC1, CCDC181, DAPK2,
ROBO3, SERPINC1, NMT2, COL8A1, WASF2, EPHA7, PLEKHM2, PDLIM4, NPAT, DOCK4, PHC3, KRT81, CACNG1, TLE1, AKIRIN2-AS1, ATP8A2, ARMH3, HDGFL3, FAM171A1, MSH6, IL4, SIRT6, PARVB, NFKBIA, NOL6,
PIK3R1, VENTXP1, AMBP, THAP11, CDK6, MED16, CEBPZ, CDKAL1, KIAA1661, PLEKHH3, CLASP2, VPS54, TJP1, RIPPLY3, OR3A2, FRAT1, SNTB1, ICOS, SLC5A6, ABAT, CSK, AGO1, ST3GAL2, BCOR, NUP42,
SERPINA10, HNF4G, LHCGR, LFNG, CDKL1, CCDC15, CDC25C, SYCP1, PALB2, N4BP2L2-IT2, POLD4, NAGK, PDK1, ST8SIA2, AHR, SENP2, ADGRB3, SIGIRR, VWA7, VPS33B, NUP160, SLC44A1, TENT5C, ARFRP1, MAP7D3,
ANAPC1, CLDN5, JAK2, OLIG2, LOC440434, PCDHA2, ZNF157, RIPOR1, PPFIA2, MAP3K9, PPEF2, TYRO3, TRPC3, POMT1, TIPARP, KIAA1614, CCDC40, GDAP2, VPS11, VDAC1, BRAF, FOLH1, OR11A1, NT5M, TUBG2,
RP2, SMAD9, DNAJC8, H2BC13, IL3RA, ZFR2, KIAA1654, ZNF287, TMEM50A, RTN4, HJURP, SIX6, INTS11, PHF2, IFT46, NAGLU, GRM8, SLC25A40, ABCC8, GPR45, MAGEB3, SLC33A1, RUNX2, ZBTB7B, TRPM3,
HPX, CACNA2D1, VPS39, CADPS, FRYL, GPATCH8, GPSM3, ACTL6B, STMN2, TTBK2, MOGS, MIA2, TRIM48, MAP2K2, REEP2, PLOD1, UBA7, PTCD1, MMP24, PROZ, SCG2, HECTD4, ZBTB14, FBXO22, RPS6KA3,
SLC35E2B, UBOX5, FANCC, MAPK8IP3, ELAC1, CCDC170, CCDC33, DNASE1, OSGIN1, TRPM8, HNRNPUL1, HMGCR, CHMP1A, GLP1R, KCNH1, NKX2-8, TTC38, BLVRA, DR1, CDK4, MMP25, BTN2A2, LPAL2, PON1, CTAGE1,
SPACA1, CREBBP, NPAS2, CRTAM, GALT, CDH20, SLC35C1, MTMR4, TMEM214, FUBP3, C9, SLC67A2, KRTAP5-9, TMEM115, F7, CDK5R1, PADI4, WDCP, SYT12, UBE2D1, DKKL1, NECTIN1, SOX30, SLC6A5, PCYT1B,
CISD1, KDM4D, PAK2, KIT, WTAP, ZMYM2, OPN1SW, THNSL2, MINAR1, ETV5, PMP22, ATP6V0A2, NAG18, IL9, GPR39, RWDD2A, IL17A, ATP6V1G2, PDE1C, PLCG1, NYX, CALCR, TRIM24, NPAS3, TEX41,
MAGIX, LRRC75B, TRIM26, PRCP, ITGB8, GNA14, PTENP1, HTR1A, SRSF8, TRIM33, F9, RAD54B, ZNF426, FANCI, SNAP91, SRF, UBR2, HTR1D, ZKSCAN7, CENPI, ACHE, SLC25A44, PRO2012, ITGAX, TAS2R8,
TMOD2, ITGAE, DDC, XCR1, OSER1, HOXD13, TRPV1, MAVS, KANK1, SLC10A1, PIAS2, CEP97, MUTYH, CDC42, DIO1, FBXO5, SEMA6B, KIR3DX1, ZSCAN2, IL1RAPL1, LMX1B, GRIN2D, BDH1, HERC3, FUT5
